ZMIZ1 (DataSet_02_181)
Homo sapiens, KnockTF

Method: differential expression after knockdown or knockout of a transcription factor or cofactor; direction is not given

Most changed genes, in the source's order (500):
PEDS1-UBE2V1, SCARNA16, CEMP1, STAB2, PRUNE2, NPAS2, SEMA3E, PAPPA2, ANKRD44, TUBA8, ITGAL, ITGA6, SCUBE2, TMEM63C, ITGA11, MGAM, LPAR6, ABCA10, LSP1, CDH1, PCLO, EYS, AGAP2, DUSP6, C1orf21,
PIGR, SLC5A12, TRIML2, LEFTY2, FIBCD1, SLC22A1, GDPD4, PDE7B, CXADR, SDS, GBP4, SATB1, LOC100240735, PATJ, ST14, GATA4, RUNDC3A, VWA5B2, CAPN8, ABCA9, GCNT1, TTYH1, NECTIN4, NHSL1, HSH2D,
ACE2, NLRP3, CD3E, SLC4A3, VRTN, LTF, PDZD4, SEMA3C, PRAM1, LYPD5, LIPA, MRO, CDK15, TNC, IFIT5, BTBD6, IQSEC3, SGMS2, RASEF, PDGFRB, GATA3, ADAMTS17, ZNF385B, FUT6, MASP1,
P4HA3, CIMAP1B, CLEC4M, MBOAT4, SLC6A4, SNORA84, CCL25, MAN1C1, FREY1, DNAH6, APOC4, CDH12, B3GNT3, PRKCE, ASCL2, PALLD, GSDMC, GGT5, REPS2, SAMD11, AOX1, MTUS1, GTF2A1L, HRH1, ZNF667,
BEST4, RPA4, ARHGEF33, CARNS1, GDF9, GAL3ST2, SPDEF, GPX2, TSPAN18, CHRM4, SCN8A, PRPS1L1, EML1, TECTA, CHRNA2, KCNK2, SHISAL1, STEAP2, FBLN2, NR3C2, ADCY9, KLHL35, PLVAP, SPDYA, KIF17,
ABCA4, S100A2, STBD1, SCARA5, RHBDL3, FRZB, DCDC2B, SMAD9, EPS8, JSRP1, SOHLH1, SERPINB2, H2AC15, HSD17B14, ATP10D, DGKG, SDC1, KRT13, TEX56P, SYCE1L, HYDIN, IGFL2, LGALS4, FGF1, HMGA2,
OR2A20P, SYN3, TREML4, ARHGEF15, CD160, SBK1, GFPT2, NPHP1, EFCAB5, ECT2L, FBLIM1, LOC100134368, FPGT-TNNI3K, RARRES2, SMAD1, ZNF773, RPS6KA2, ZNF880, SPEF2, ZIC1, CIMAP1A, C2orf72, ANKRD36BP2, GPX1, SNORA71B,
NLRP11, MFAP4, GADD45G, MYRF-AS1, SPARCL1, TMEM184A, KLF17, LMOD3, PKD1L2, LPO, PDZD9, WNT4, SPINK13, SPINK1, BFSP1, EML6, KLK10, NTN5, LIPI, MYOF, FAM3B, RNF125, ATP1A4, PLXDC1, MMP10,
ZNF578, NCR1, ZBTB20, SERPINE2, FBXO43, LRFN5, LRRC15, SLC22A13, ADAP2, NEU4, HES2, CAMK2A, GLRA3, SLC35F1, HLA-L, B3GALT2, STK32A, KIF4B, PAQR5, LRAT, SKAP1, PCDH12, OR2AG2, ZFR2, FAM131C,
ALOXE3, LOC541473, KIRREL3, SIK1, HOMER2, HSPB8, HSPA12A, ZFP2, DISP2, TMPRSS9, SNCB, SPEM2, KCTD19, CCN6, ARG1, SSPOP, ZAR1, CSH2, PRTN3, RASGEF1C, NINL, ST8SIA2, SP7, ERC2, SULT1C2,
PCDHGA9, HHLA2, GATA6, SLC30A2, PAPOLB, HOTAIR, POU5F2, SVIL, DTNB, H4C1, PDZD7, NOTCH3, MCHR1, RORA, LOC100131496, CLEC3B, RIN3, SLC16A10, HLA-DMA, PTGER1, FRMPD2, SCARNA2, SLC49A3, CHRD, KCNC1,
PFKFB1, TM4SF1, EPB41L4A, GALNT3, IFNK, C8G, STPG3, PROZ, PLEKHB1, PRKD1, CLUL1, SP5, DYDC2, CCDC38, SP140, KCNK7, TRIM61, MYOT, TMCC3, PGM1, MARVELD3, GRIP2, GRHL3, UGT2B7, CD34,
PRKN, SLIT1, PCDHGA7, HHAT, NKX2-2, PTPRO, GRIN1, RGS9, FBXO15, PLEKHA6, IL17RD, BRSK2, PAX5, FGFR1, COL4A4, ABCC6, PERP, SOX4, MGAT5B, FRMD3, PRDM16, CATSPERG, ABCC9, LINC03124, THRSP,
CRIP1, FRMD5, LYPD4, MFSD2A, SH3RF2, ROBO1, VSNL1, CXorf58, ADCY4, ZNF345, KCNE4, ATP4A, ANKAR, NKX3-1, TRIM6-TRIM34, WFS1, PPP1R3C, LY86-AS1, RPL21P28, CREB3L3, CALR3, CEND1, TIGD4, ZSCAN5B, RSPH4A,
PLEK, TRARG1, TIPE2, TEX12, TLX1, B4GALT6, PKHD1L1, VCAN, APOF, PCDHGA8, VASH2, SLC7A7, TSHZ2, CLEC18C, CABLES1, MAJIN, HAS3, GRM4, CALY, DUOXA1, PCDHGA4, CHAD, KLHL25, PITX3, LCNL1,
IL4I1, CHD5, FBN1, DCN, ASPDH, SIPA1L2, PLXDC2, SOX21, DCLK2, KRT77, TERC, AQP6, XIRP2, CLLU1, HPCAL4, DCDC2, CHST7, ZNF483, ACP3, STRA6, TMC4, UCP3, OPN1SW, CASP4, TUBA4B,
HEY2, ACSM2B, TEKT2, CD200R1, CACNA1H, TMEM229B, TRAF3IP3, UBE2C, SPATA13, ZSCAN23, SCARF2, PARP11, ATP8B4, SH2B2, GLS2, MEI1, NEURL2, IMMP1L, ASB2, FLVCR2, SYNE1, MMEL1, NKD2, CTLA4, CLMN,
FOXD4L5, KCNJ4, RAB37, TNN, SASH3, NKD1, JAG1, SLC4A5, LOC100130950, POLN, SLAMF7, NECAB2, SLC5A11, GNMT, KCNMB4, PEX39, TUBA3E, SERPINF2, AADACL4, BAIAP2L2, MTNR1A, CD200R1L, DKFZp434J0226, OCA2, FRMD4B,
TRIM29, SPDYE1, PCP4L1, MMP9, CRB3, ZDHHC1, MARVELD2, DNAI7, RSPH10B, LRATD2, COL21A1, ASTN1, ADARB2, NANOS1, EMILIN1, PCSK1N, LOC100128164, DOCK3, CLDN14, CDH26, SLC22A15, WASF3, GRAMD1B, OGN, PCDHGB1,
RASGRF2, SCN5A, KLF7, SYCP2, ARHGEF3, HLA-B, MESP2, TG, ALDH3A2, EPB41L3, EPHA4, CRISP2, OR7C1, SH3BP4, NUP210L, ADAMTS16, DISC1, PEX11A, FRG2C, DPYD, FAM3D, BCHE, FGD4, ABCA12, EBF1
